Organism: Mus musculus
Source: Enrichr library RNAseq Automatic GEO Signatures Mouse
Set type: genes differentially expressed between conditions of a GEO RNA-seq study

Up-regulated or higher (250):
1810055G02Rik 2610005L07Rik 6820431F20Rik A930004D18Rik Ackr3 Actr3b Acvr1 Acvr2a Adgrb1 Afap1 Agbl5 Agrn Ajuba Aldoc Anxa3 Arhgap42 Arhgef17 Arid5b Arl5b Asph Atp13a5 Atp1b1 Bcam Bpifb1 Bsg
Cadm1 Calu Camk1 Camkv Cbr2 Ccn2 Cd2ap Cd63 Cdkn1a Ceacam10 Cebpd Chka Cmtm3 Cnih3 Cnksr1 Cntn4 Col2a1 Coro6 Cpne8 Csnk1e Ctsc Ctsl Cul1 Cxcl1 Cxcl5
Cybrd1 Dbndd2 Dcaf12 Dcstamp Dcxr Ddi2 Ddit4l Dmrta2 Dok7 Eda2r Edar Efemp2 Efna1 Efna5 Egln3 Eif3s6-ps4 Emp2 Endod1 Ephx1 Exoc4 Fah Fam149a Fam169a Fam177a Fam177a2
Fam216a Fam91a1 Fbln2 Fbp1 Fbp2 Fbxo28 Fgfr1 Fhl2 Fhl3 Fkbp1b Fstl3 Fut9 Fxr1 Fzd8 Gdf15 Gk Glis2 Gm10330 Gm13394 Gm14418 Gm15583 Gm21092 Gm21769 Gm30191 Gm42933
Gm6483 Gm6645 Gm6969 Gm7293 Gm8525 Golim4 Gpc1 Gpr15lg Grip1 Gstt1 Gtf2ird1 Hhatl Hs6st2 Hspb2 Ift57 Igsf9 Il1b Inava Irf6 Itga3 Itga6 Itga8 Itgb1 Itm2c Jdp2
Jph1 Kcne3 Kcnk4 Kcnq1 Klhl38 Lamc2 Lct Lgmn Lgr4 Lhfpl2 Lif Lratd1 Ltbp1 Luzp1 Lzic Map3k20 Map3k7cl Map4k3 Mdfi Mex3c Mfge8 Mgmt Mmp13 Pfn2 Ms4a6d
Mtmr2 Mvb12b Myl12a Myo18a Ncam1 Nectin3 Neurl1a Nfxl1 Nlgn2 Nr1i2 Otx1 Paip1 Pawr Pbx1 Pcdhb2 Pcdhb5 Pcdhgb1 Pcnx4 Pcyt1b Pdgfa Pdgfc Pdlim4 Pfkl Pgap4 Pik3r2
Pkp4 Pla2g4a Pla2g7 Pld1 Plscr2 Plxna1 Pofut2 Ppp1r14c Ppp1r1b Prdx5 Prob1 Ptgs2 Rac3 Rai14 Rbpj-ps3 Rhbdf1 Rhod Rhox4a2 Rnf217 Ro60 RP23-179K7.3 S100a11 Samd4 Scara5 Scube1
Scx Sesn2 Sfmbt2 Sfrp1 Slc13a3 Slc27a3 Slc39a14 Slc3a2 Slc47a1 Slc8a3 Slpi Smox Socs5 Specc1 Spring1 Srp54a Srp54b St6galnac2 Stam Stard3nl Ston1 Ston2 Susd6 Sycp1 Tcea3
Tead1 Tent5b Tlr3 Tm7sf3 Tmem229a Tmem44 Tnfaip1 Tpm1 Tpm2 Tprg1 Trip6 Ttc39b Tulp3 Tusc3 Ube2f Usp13 Vasn Vdr Vps37d Wls Wnt5b Zfp251 Zmat3 Zscan21 Zswim4

Down-regulated or lower (250):
4833420G17Rik, 4930486L24Rik, 9330159F19Rik, A530016L24Rik, Abca8a, Ablim3, Acaa1b, Acaca, Acacb, Acad11, Acadm, Aco2, Acsl1, Acss3, Acvr1c, Adam1a, Adam33, Adcy10, Adcyap1r1, Adhfe1, Adig, Adipoq, Adipor2, Adissp, Adrb3,
Adtrp, Agmo, Agpat2, Amy1, Ankef1, Aqp11, Aqp7, Por, Arl4d, Arxes1, Aspa, Atp2a3, Avil, Avpr2, AW551984, B3galt2, Bckdhb, Btnl2, C130074G19Rik, C1qtnf9, C3, Ca15, Ca3, Ca4, Camkk1,
Cavin1, Ccdc166, Ccdc3, Ccdc85a, Ccdc92, Cd209a, Cd209d, Cdo1, Cebpa, Cela1, Ces1f, Cfap251, Cfd, Chd3, Chil6, Chn1, Chp2, Chrdl1, Cidea, Cidec, Clec3b, Clstn3, Cmbl, Col28a1, Cox8b,
Cpt2, Crat, Crybg3, Cul9, Cyp27a1, Cyp2s1, Dgat1, Dgat2, Dhdh, Dmrt2, Dnai1, Dpp4, Dppa1, Ebf2, Eepd1, Egfl8, Elovl3, Elovl6, Entpd1, Entpd5, Ephx2, Fabp4, Fam53b, Fap, Fasn,
Ffar2, Ffar4, Fgf10, Fxyd2, Gal3st3, Galnt12, Glb1l2, Glo1-ps, Gm10032, Gm37108, Gm42715, Gpat3, Gpd1, Gsn, Gstz1, Gys2, H2-Ea, H2-T11-ps, Hadhb, Hc, Hcar1, Hdac10, Hibch, Hmgcs2, Hsd17b8,
Ido1, Igfbp6, Il1rl1, Inpp5f, Irf4, Irs3, Itpk1, Jak1, Kank3, Kcna5, Kcnj14, Kcnk3, Kdm1b, Klb, Klf15, Lactb2, Lctl, Lgi2, Lhpp, Lipe, Lix1, Lpl, Ltc4s, Ly6d, Marchf2,
Mcoln1, Meox2, Mgl2, Mif4gd, Mlxipl, Mlycd, Mpc1, Mpz, Mrap, Mag, Mturn, Mup10, Mup14, Myrip, Nat8l, Nr1h3, Ear2, Odad1, Ogdh, Omp, Otop1, P2rx5, Pamr1, Paqr9, Pcca,
Pced1b, Pck1, Pcx, Pepd, Pex16, Pik3c2g, Pir, Pla2g4f, Plin1, Plin4, Plin5, Pnldc1, Pnpla2, Pnpla3, Rbp4, Ppara, Pparg, Ppef1, Ppp1r1a, Ppp2r1b, Ppp2r5a, Prdm16, Prkar2b, Ptger3, Ptgis,
Ptprd, Pygl, Qdpr, Rbpms2, Retnla, Retreg1, Rgs7, Ric3, Rnf145, Rorb, RP23-281F13.1, S1pr5, Cd36, Scarf1, Serpina3c, Sh3tc1, Shox2, Sidt1, Slc22a3, Slc25a19, Slc36a2, Slc7a10, Slco2b1, Stat5a, Stat5b,
Stx1b, Sugct, Sycp3, Syp, Tbc1d16, Tbc1d4, Tcf15, Tmem120b, Tmem45b, Tmigd1, Tnxb, Tppp, Trarg1, Trim67, Trit1, Trmu, Uck1, Ucp1, Unc5a, Vat1l, Xntrpc, Zbtb8a, Zfp429, Zfp677, Zmiz2

Gene set: Lats1 Lats2 Suppress Maintaining GSE116817 1
Study: GSE116817
